# Sox9 (DataSet_11_144)

Organism: Mus musculus
Source: KnockTF
Method: differential expression after knockdown or knockout of a transcription factor or cofactor; direction is not given

Most changed genes, in the source's order (500):
Col2a1, Cytl1, Pth, Atp2a1, Ptprv, Tnnc2, Mylpf, Scin, S100a9, Stfa1, Hapln1, Matn1, Scrg1, Pcolce2, Pvalb, Cox6a2, S100a8, Myh8, Acta1, Ckmt2, Col9a2, Bmper, Cox8b, Oasl2, Sftpb,
Omd, Prelp, Tpo, Oas2, Camp, Sim2, Retnla, Scnn1g, Irf7, Tff1, Ear2, Ttn, Sln, Fabp3, Nrn1, Atp1b4, Comp, Myl1, Cxcl13, Ckm, Rpl3l, Mcpt4, Col8a2, Mx2, Myoz1,
Eif2s3y, Foxe1, Tnnt3, Agtr1a, Col12a1, Asgr1, Barx1, Grp, Cma1, Serpina3g, Fcna, 2310002L09Rik, Cdh16, Csrp3, Tnnc1, Ear4, C1qtnf3, Matn4, Scnn1b, Ngp, Usp18, Chga, Tnfsf13b, Gpha2, Saa3,
Myl7, Itgb1bp2, Kazald1, Prss34, Cckbr, Tcap, Pgam2, Ky, Igfbp3, Cpa3, Sfrp2, Gsc, Tceal3, Eno3, Gp2, Stk32b, Cpxm1, Scube3, Twist1, Tnn, Ccl21a, Thy1, Myh4, Adh1, Cox7a1,
Fgfrl1, Tap1, Pak3, Slc26a4, Stfa2, Thbd, Kcnb1, Tnfrsf11b, Kcne2, Ccl21b, Vnn3, Ap3b2, Myh6, Lrrtm3, Muc5ac, Msx1, Slamf9, Thbs2, Pon1, Plau, Ccl6, Mest, Slpi, S100a5, Foxc2,
Actn2, Stfa3, Trps1, Angptl7, Serpine2, Rgs5, C1qtnf2, Adamts4, Fmod, Thbs3, Slc12a8, Ptgis, Tnnt1, Wfdc12, Abcg5, Sp7, Parp14, Ugt1a10, Myf6, Tmod1, Klk6, Thsd4, Fbn2, Cd52, Cdh4,
Krtdap, Nfe2l3, Apobec1, BC051142, Mpz, Moxd1, F13a1, Rtp4, Oas1g, Igtp, Col24a1, Chst1, Stmn3, Sox18, Aldoc, Slc27a3, Stat1, Abcc8, Aebp1, Tiam2, Stac2, Serpinb12, Kif21a, Ntn3, Apoc1,
Htra1, Art4, Klrg1, Wif1, Serpina9, Tnni2, Fst, Oas1b, Aqp4, Hs3st3a1, Cd177, Ddc, Wnt5a, Slc34a2, Mrgprb2, Ptx3, Timp1, Mreg, Emilin1, Angptl1, Crabp1, Meox1, Slc18a3, Pla2g4c, Cap1,
Lgals3bp, Slc27a2, Peg3, Rcn3, Coxfa4l3, Podn, Xlr3a, Loxl2, Vipr2, Slc27a6, Syp, Dlx1, Ryr1, Resp18, Slc2a13, Enpp6, Poln, Rspo3, Kcnu1, Hip1, Bmp15, Chst2, Adh7, Slc22a1, Alpk3,
Aldh1l2, Grem1, Mertk, Elavl2, Hmgcs2, Inhbb, Gata2, Mybpc3, Mybpc2, Gabrp, Lgi3, Folr2, St6galnac2, Slc15a2, Hspb3, Sox9, Fkbp10, Actg2, Creb5, Nkx6-1, Tmem45a, Pdlim4, Wnt2, Fxyd4, Itgbl1,
Ccl11, Eya4, Adar, Klf2, Cxcl9, Htr3a, Slc4a1, Npb, Gpsm1, Slc5a7, Trim72, Dhh, Rgs10, Itga11, Slc5a9, Igfbp2, Gfpt2, Ampd1, Emilin2, Mmd2, Tmem119, Cd248, Sftpc, Ak1, Spink4,
Scg2, Flrt2, Ca14, Scn4b, Nppa, Tpst1, Dusp8, Hsh2d, Rftn2, Igf1, Msc, Slc15a3, Ahrr, Hoxa5, Usp53, Slc6a4, Klk1b27, Chrna1, Rarb, Adcy1, Asz1, Ttc21a, Lims2, Bsg, Ldb2,
Esm1, Lrrc15, Phf19, Sult1c2, Mxd3, Il16, Hoxd9, Ecel1, Dpep2, Fzd2, Map3k3, D630003M21Rik, Ccl4, Xist, Chrna3, Casq2, Ppm1h, Ramp3, Rtn2, Col6a1, Art3, Hhex, Plekhb1, Epha2, Il13ra1,
Aldh3a1, Stra6, B230217C12Rik, Ifi47, Cspg4, Col3a1, Dusp2, P4ha3, Lmod1, Arsi, Stmn2, Mb, Ugt1a6a, Oasl1, Adam8, Fgf9, Hoxd8, Sertad4, Xdh, Adam33, Muc4, Tmem87a, Or10q3, Tgfb2, Cpt1b,
Sult4a1, Ror2, Fus, Slc6a17, Igsf3, Serpini1, Trim59, Diras2, Scx, Prss35, Ephb1, Plod2, Cxcl14, Cd3g, Hoxd4, Stard4, Npas2, Stat2, Rgs9, Postn, Lhb, Crb3, Adcy4, Map2k6, Dgkb,
Mrgprf, Npr2, Gdf10, Amy1, Ly6h, Spp1, 1700025G04Rik, Cacna2d3, Myl4, Snx7, Etv4, Fli1, S100a10, Higd1b, Irx5, Col16a1, Cox4i2, Gbp4, Chrna10, Drp2, Nphp3, Col6a2, Clu, Crabp2, Hps6,
Slc29a4, Tsku, Bicc1, Pitpnm3, Gm867, Vim, Rigi, Slc1a3, Mdk, Ihh, Pla2g1b, Eef1a2, Asphd2, Rasef, Twist2, Col14a1, Slc35f3, Gja4, Stab1, Got1, Muc1, Ly86, Ctse, Hspa12b, Lcn2,
Zfp148, Pnma2, Clec4n, Pgcka1, Serpinb1a, Nsg2, Cdkn1a, H2-Eb1, Prodh, Thbs1, Tgfb1i1, Aatk, Olfml2b, Iyd, Vcan, Fkbp5, Dab2, Adck2, Dusp10, Fbp1, Fosb, Itga5, Ptger2, Ptpru, Smtn,
Irx3, Six1, Tectb, Anapc1, Retnlg, Eng, Plod1, Pla2g7, Mfap2, Aqp1, Ehd2, Dapk1, Scarf2, Srpx, Upk3a, Reg1, Dtx4, Scg3, Mapk15, Arhgap20, Islr, Tnni3, Or11h23, Ccne1, Mmp17,
Gdf5, Serping1, Wwp2, Wwc1, Flrt3, Ell3, Klk5, Tst, Crtap, Elovl7, Cd109, Cx3cl1, Hes1, Gpr20, Napsa, Mip, Aox3, Aifm3, Ifitm3, Bmp7, Slc35d3, Fsip1, Timp4, Hoxb5, Raet1b
